CRCGN012_HEPG2_24H:O05
Homo sapiens, Harmonizome dataset Carcinogenome Chemical Perturbation Carcinogenicity Signatures

geldanamycin 1.25 um perturbation at 24 h in HEPG2 (Carcinogenome)

Set type: small molecule perturbation
Association: gene-small molecule perturbation associations by differential expression of gene following small molecule perturbation
Measurement: gene expression by L1000 assay

Increased expression (881):
P4HA2, HSPA1A, H2BC21, TWF2, CDK7, LOC122526780, MLLT11, TM9SF2, UBE2L6, HSPB1, ABHD4, UBQLN2, FRS2, BNIP3L, EVL, GOLT1B, FOXO4, TIMP2, PRKCD, UGDH, TXNL4B, TESK1, CYTH1, TP53BP2, ABL1,
FOXJ3, DNM1L, DUSP14, NR1H2, VAV3, FBXO7, FAM20B, MSRA, TM9SF3, H2BC12, HMGCR, CIAO3, TNIP1, SLC35A1, FASTKD5, CGRRF1, GTPBP8, CARMIL1, MKRN1, MYO10, NSDHL, TMEM109, BACE2, SACM1L, TERF2IP,
R3HCC1L, ASB7, TXNIP, ADI1, GLUL, BAD, GPATCH8, BCL7B, USP6NL, GADD45G, NCK1, FZD7, LAP3, METTL16, HERC6, ECD, PRCP, ADGRE5, SMIM40, NPDC1, ZBTB7C, EFCAB14, PPP2R5A, EED, SARAF,
PAK4, LRPAP1, PSMD9, HBP1, ATP2C1, NR3C1, ORC4, GNAI1, BLCAP, NCOA3, NDEL1, TAF13, SPSB3, GARRE1, HMG20B, H1-5, TLR3, BCL2L11, SYF2, SMNDC1, PTPN1, H2BC3, ZNF254, TBXA2R, WASF3,
TXLNG, CNOT8, IMPG2, ZBTB39, ZNF16, PRDX5, PARP1, PLP2, SYNE2, ZNF362, ASIC2, CDKL1, ZNF394, HSPA1B, ZBTB3, CDK3, GAN, FBXO11, CREG1, YPEL5, RALB, TIMM22, ATP11B, TBC1D22B, IGHMBP2,
GNAI3, ADAMTS8, VGLL4, MXI1, DGKE, LBR, CCL24, BAG3, LCN2, PPP2R5E, TAPBP, BEST2, ATG5, CDC40, CD177, TMOD3, GLOD4, KAT6B, IKZF5, GABPA, ARHGEF3, PHAF1, PIK3CA, RFNG, RFX3,
H2BC14, HRK, SOX17, CCDC28A, BIRC2, ZNF675, ERMAP, CASS4, FOXB1, BCO1, SEMA3D, PPM1A, MBTPS1, DDB1, ATG14, MYEF2, GRN, TAPT1, ADRA1B, CEP97, AP1G1, NDUFA5, IST1, HMGCS1, PRKRIP1,
CWH43, LINS1, CETN2, CYP26A1, CNPY3-GNMT, DDHD2, STX1A, ATP6V0C, CLPX, RNF11, HDAC2, OGA, RNASE7, H2AC19, CIRSR, MAP1LC3B, CTNND1, PLA2G2F, MARCHF8, SPACA1, KLRB1, ZNF350, SPAG7, OSER1, CYSLTR1,
ATP1B1, GLYAT, ADPRM, TMCO1, ZNF212, STMN3, CAPN9, DLL3, MS4A12, ZDHHC7, MTCH1, TAS2R7, P2RX2, FUT1, IGF2R, FETUB, FEZF2, PDIA3, UBE2L3, ALAS2, SLC35A3, DMTF1, KLHL36, GID8, GPR161,
AMBRA1, IFT54, KLF3, MMAB, CUL2, ASCL1, TAAR5, NHERF2, WDR82, SYN3, CTCF, TMEM156, VN1R1, HOXA2, YIPF3, GMPR, GNB5, PKD2L2, PPP1R13B, STYK1, MACO1, ABI1, HSBP1, LCOR, MAX,
SEMA6C, IFT74, LAPTM4A, USP7, FGF8, GPER1, LIFR, FAM204A, H2BC17, SRD5A2, RNF2, DSTYK, CNGB3, SOX1, FLT4, MNS1, GPR50, ZMYM6, GNAI2, NXPE4, CDPF1, PYGO1, MBTD1, ADAM28, DLGAP1,
GNGT1, NOX3, ZFP69B, ZFX, USP3, ST8SIA2, CAB39, YY1, INSL5, DCAF6, ZNF345, SNAP23, MYO5A, GLRA1, CHD6, ZKSCAN4, PDXDC1, F9, PPIAL4H, AP4E1, AHDC1, ZNF585B, TBC1D15, IL1B, AHNAK,
BBX, HAPSTR1, DCTN4, MED25, ZNF749, NRBP1, SRC, DRD3, CYP21A2, DHX35, VHL, MLNR, TSC22D3, TNFRSF25, SERINC1, NDUFAF7, IL2, TMEM50A, CAVIN2, HMHB1, SLC16A1, PDE12, CTDSP2, MCHR1, ZSCAN12,
P2RY10, RERE, ENTPD2, CCL5, RALGDS, IL23A, TNFSF18, WT1, RHD, ZNF214, QSER1, ZKSCAN8, RNMT, SGCB, P4HA1, WDR48, AKAP8L, CNTNAP3B, CHRFAM7A, ERP44, WDR47, BNIP2, GTF2I, P3H2, STX17,
NRXN3, DNAJC28, KCNA4, DYNC1LI2, RMC1, CRTAM, ZSCAN2, POU1F1, B3GALT5, UBXN7, PTTG2, PAFAH1B1, TRIT1, OR3A2, IFT38, SEC14L4, HHLA2, KLHL7, MYRIP, PCLO, AKR1C4, BRINP2, RRAS2, SCAI, VAMP3,
ELAPOR1, TMEM132A, SLC35F5, GABARAPL2, CSF1R, SGPP2, RIOK3, PRRG4, CACNB3, BSN, PRKAA1, UBE2G1, DNMT3A, EPHA5, HUNK, FLT3LG, SP100, ISCA1, WIPF2, GPR18, NR2C2, PZP, LBX1, CUX2, B3GALT1,
AMELX, RLN1, CHIT1, AKAP5, GNA13, FBXO31, GHR, MMP26, CABP1, CYSLTR2, RAG2, SPOCK3, MAPKAPK2, PTPRF, MAGIX, ETV3, BTBD7, FKBP5, SH3BP5, ZNF391, LMAN1L, HCRTR1, PHF21A, NDUFAF5, KRTAP9-9,
KPNA5, TBPL1, TPD52L2, S1PR1, ELK4, ARL6IP5, PDIA5, C6orf89, SPDEF, AMBN, NMU, VPS37C, C8A, PURG, ZNF155, FOXD2, DDR1, SERPING1, KCNAB3, SLC28A2, CFAP68, PLA2G15, MDM4, F11R, NUP153,
H2BC15, SYPL1, SMARCD2, CD46, KIRREL1, PRR15L, GABRA3, FAM135A, XPO7, MFSD6, APOL3, BIRC3, SLC8A2, MOB4, RAB30, PPM1B, TRIM49B, C5AR2, PBOV1, IFIH1, HOXD10, KITLG, TBR1, SMG1, BUD23,
ZMYM5, KHDRBS2, ATP6V1H, PGAP3, JPH3, SHROOM2, CA4, PHC3, IBSP, NPAS1, GYS2, DAND5, SPTLC2, CERS6, CLEC2D, GNRH1, IL7R, MCF2L2, SPRYD7, CAPN1, LRIT1, MEST, ITM2C, OR2W1, MTRF1L,
RNF19A, APCS, GREB1, SLITRK2, SNRPD3, PTPN14, SSTR2, ANO2, LGMN, CCL16, USP53, KRT9, NT5DC3, RTF2, ATPAF2, FBXW11, AQP9, HEXIM1, MRPL44, SPTLC1, CHERP, MAP3K2, ZNF10, TLX3, ZNF263,
MAGI1, DRC11, ANKS1B, NUAK1, THUMPD1, GPR32, THSD4, H1-4, COQ8A, CFLAR, FOXL1, PRDM10, B4GALT5, CFHR5, IL18, IMPG1, HSPD1, RXFP3, LRRTM4, TBX10, CYP7A1, RAI2, PRPF38B, PRP4K, ITIH1,
THNSL1, ATG16L1, SPATA17, FGFR2, UNC13A, EPB42, ZXDB, FOXD3, IL26, NRXN1, NUMA1, SPAG8, TFAP2A, BCAP31, DMTN, H2BC6, FAABTP, TLK2, FZD1, ANKRD44, ZNF780B, POU6F2, ZC3H3, NFKBIL1, OPN1SW,
OSGIN1, ZFHX3, TRAF6, AQP8, ZNF157, ZNF205, ULK1, WDR33, ETAA1, SNIP1, ST13, HCRT, CMTR1, GZMA, SEMA3E, MXD4, VANGL1, RNF8, FAM246A, GNRHR, TRIM11, POU4F3, DIPK1A, GRHL2, CUL3,
INHA, NBR1, PTGS2, ATRNL1, CABP5, SERINC3, CPLX2, HTR2A, SPI1, EPN3, MAPRE1, CFAP69, GZMK, FBXO22, CFAP43, ARL4C, ATXN3, BTC, CCDC121, ARID4B, TEX12, SPTLC3, PDE6H, CCT8L2, PLEKHF2,
GABRG3, NIPAL3, GTPBP10, TNFRSF11A, COQ8B, LIMS2, KCNH1, GLRA3, SETD2, ABT1, ADAMTS20, UBTD1, NUDT9, CLDN14, PRTN3, ZCCHC10, PAPOLB, RASAL2, MOB1A, MILR1, KNL1, HSPA4, ZBTB22, KLF8, GEMIN7,
TNFRSF9, RIPK1, TIGD6, ONECUT1, KCNK1, NCK2, CCKBR, NUDCD3, CD59, TWSG1, ZNF550, MPZL1, EXO5, MTSS1, CCDC144A, GBX2, ERC2, PDE5A, MTSS2, BTN2A2, WIPI2, VCL, STK17B, PNRC1, LYRM1,
P2RX3, NEUROG3, ZNF132, AANAT, SLC22A1, ARL6IP1, ATP4B, SLC15A3, CNKSR2, CDH12, CRYBA1, GAD1, IQSEC2, ACOXL, TAS2R9, NUDT19, GPC1, ELOVL4, IP6K1, ZNF674, MGST3, CD160, GCM2, ACP3, TRIM38,
HIBCH, PPFIA3, RFPL1, SLC25A30, PDHX, H1-3, KRT5, ADCY10, SULT4A1, RNF114, FBXL2, SLITRK3, HINFP, PLEKHO1, GUCA2B, POLR1D, MALT1, PPP4R3B, CYP2C8, NACA2, INVS, SLC25A36, RAVER2, TLL1, AIG1,
ZNF322, RPE65, RAP1A, KALRN, DEF8, RASSF8, CCDC69, ATP2B3, CHAC1, CEP135, GPBP1L1, JUP, ANXA11, RAD21L1, SGTA, IL15, CYP11B1, BRSK2, DSPP, CYLD, ASB4, CHRNB4, IL3, IFNA8, UBE2H,
IFNA2, AHSP, LPGAT1, KRTAP1-3, CYTIP, PPARA, OR2B2, BSDC1, ZNF768, HACD3, SOX14, RNF38, RNF115, ZBTB33, ZCCHC2, GLB1L2, CEMP1, B3GALT2, HTR5A, TBC1D17, ZFYVE9, ABCB11, SLC25A38, CSF3, SNW1,
STK10, S100A5, ZNF460, PCYOX1, CRELD1, TRIM23, OXCT1, FABP2, AFF3, GABARAPL1, PLEKHB2, DCAF13, DLX6, POLR1F, NANS, FBXO34, SLC4A1, GEMIN8, PSMB8, IL18RAP, LMOD1, CCNA1, RAI1, PLA2G4A, CYP20A1,
HPR, PSG2, PGR, GRID1, IGF2BP2, ADCY2, ST7L, NUDT13, KIAA0408, IL21R, IFT57, CLDN5, LRRC37A3, IKZF1, ACTR8, BRF2, TIAM1, IREB2, PTPN21, PEDS1, KCNB2, GYPE, ANKRD11, LAMA4, DDOST,
FOXE3, ATXN3L, SUV39H2, CYB5R3, HOXB3, IFNA6, UBE4B, RRAGB, RASA4, SLC17A2, ZNF227, AMPD2, NTRK1, FADS2, UCP1, PPEF2, TRIM49D2, DERL1, FNBP1, HABP2, ZNF334, RRAGA, KLHL1, PGM5, RAB11FIP1,
UBN1, GPR63, DOCK3, PIK3CB, SLFN12, VPS53, CCDC186, TEF, CITED2, SORBS1, ZNF493, RAB27B, IL17F, LPA, PBXIP1, ALDH5A1, OSBPL9, CD2, DPYS, TLR1, ZNF571, HTR1E, UBR2, COL17A1, LMTK2,
ULBP1, TYW1, IL9, SLIT2, DDI2, TACR1

Decreased expression (460):
ZDHHC6 GDF15 GALE C2CD5 PPP2R3C STUB1 SLC5A6 TIMM9 IER3 MRPS16 UBE3C DUSP6 PLS1 ETFB HEATR1 TRIB1 CNDP2 ABCB6 TRIB3 CETN3 MRPL12 MYC CDC20 CCDC86 INTS3
TUBB6 MELK ASCC3 NFKBIA PCK2 AURKB DSG2 PYCR1 FABP5 ANKRD10 RXYLT1 PSMG1 RUVBL1 TCERG1 PCNA PAFAH1B3 NLRP2B PLEKHJ1 CDK4 SUV39H1 POLR2I RSU1 TLCD3A ELAC2 ARFIP2
NENF CDK1 IFRD2 CHMP4B ARID5B POLD4 PREB HMGA2 LSM6 AGL STAMBP UBE2A DPH2 ITGAE TCTN1 DDB2 FOSL1 ADO NIT1 TSPAN4 FAM216A GNPDA1 CCNB2 DHX29 CBR1
RPP38 STX4 DECR1 NFIL3 ACOD1 CCNA2 SKIC2 PSRC1 ICAM3 NDUFAF3 PMM2 AKAP8 TXLNA STK25 GLRX MYBL2 SRMS CPSF4 SCAND1 GMPPB PMS1 IDE ACY1 PUS1 ASF1B
RRP9 CD320 SLC35B1 ICAM1 BCS1L RPS27L ZNF593 MUS81 SPG11 HADH TIMM10 PPY MPV17 SNF8 RBM15B CDC45 BAX ENOPH1 OXLD1 LCMT2 POLE2 IPO4 TOP2A TBC1D10C RPIA
DFFA PIK3R4 SNRNP40 GMPPA RRP12 PGAM4 TUBG1 PCCB RFC5 AKR7A2 THTPA KEAP1 SPDL1 ZBTB35 RAP1GAP UGGT2 SLC39A4 EXOSC8 NDUFB1 PLK1 TFB1M DAZAP1 COG4 MRTO4 GEMIN6
HEBP1 ENDOG PEPD IBTK LIF ATIC TIPIN ZNF692 WDR12 MCM10 MAPK13 COA4 YARS1 ATP5MC1 AIMP2 ENTR1 SQSTM1 ZDHHC24 POLR3K MTERF3 EGR1 GYG1 POP5 MCTS1 CDKN3
MRPL17 MSH5 NDUFAF1 ITGB1BP1 ECH1 RELB NUP85 FANCI MRPS33 NOP2 ABCE1 PSMB10 MTG1 HOOK2 MDN1 ZNF83 PSME2 TRAPPC12 BCCIP NIPSNAP1 NOC3L KHDC4 RIOX2 AARS1 WSB2
HJURP GLB1L KIF14 MAP4K4 MRPL3 PPARG ALG5 UROS HDAC6 RPA3 GATM DUS1L MACF1 TRIP13 BIRC5 NACC2 PDCD11 AGMAT ERO1A MRPS7 DHRS4 TIMM8B AK8 CISD1 S100A13
MRPS2 PLS3 IMPDH2 ARHGAP1 EGF COA3 SLC25A10 CCDC92 GTF3A CAPN3 SMARCAL1 NT5DC2 PIGF SLC25A11 FTSJ1 PIH1D1 EIF4EBP3 ASL UQCRQ CYBC1 SRSF7 DDX56 NHP2 FASTKD3 VMP1
SRRD NDUFB3 JPT1 SLC25A13 TPCN1 MAT2A TDP1 ARHGAP5 ATP5PD AP1AR SPRY4 ORMDL2 MGP ICAM2 CYREN POLR2L SIRAL2 RBCK1 NUTF2 CUTC MSTO1 RRS1 INTS6 AGAP4 QTRT1
TNNC1 CDC6 PXMP2 HTRA2 ASPSCR1 GNAS ZWILCH WDR43 NUP62 RWDD2B PRR3 EXO1 MRPL57 APEH SLIRP GINS4 PPP1R14B BTAF1 CEP55 ABHD6 ZPR1 KNTC1 GYS1 SLC38A10 ASPM
SRP54 SPATA20 FIBP DERA OIP5 PTGES2 FIS1 CENPE AKAP11 RPAP1 PPRC1 POLA1 HACD1 NOP10 KIF15 EBNA1BP2 ARMCX3 AK6 CDC7 BLM MST1R NDUFS6 UAP1L1 PAM16 PRKDC
GPX7 S100A6 RNASEH2A COQ9 NCAPH SACS LUM LAGE3 NUP42 TRIP6 SLC50A1 RSAD1 TBC1D31 NCAPG2 RBBP4 BYSL STT3A TRMT2A RPP25 PHF11 MORC2 RNF167 FKBP3 R3HCC1 GSTM3
BRCA1 EMC9 SCAMP4 CDCA8 LRP10 GOLGA3 TP53BP1 GAA SERPINB1 ALG6 MTO1 GATB CAPRIN2 ACOT2 SERPINE2 GOLGA8N MAPK6 DHRS2 GPX4 TMEM147 MAK16 CCDC85B DENND4B SASH3 SUPT20H
EIF2B1 BOLA2B ZWINT GNA11 GALK1 PTPRE MRPL34 TRMT61B HAX1 SDR39U1 MRPL58 LRRC20 NME1 SNRPG LACTB2 CENPU MAPK9 CCDC90B EXOC3 BARD1 RPL36 TINF2 KDM3A S100PBP PDF
RAP1GDS1 POLE MRPS31 MKI67 DYNLL1 SSNA1 NPM3 TP53I3 HMMR SLC2A6 DNPH1 TCTN3 LDHD KIF13B APBA3 FOS MYCBP LOC124900275 FOXK2 DPP8 NSA2 SURF2 DHFR SLC25A5 GGTLC1
CCND1 EEF2KMT CERS1 SRSF2 TTI1 MSRB1 AMDHD2 RFXANK NDUFA3 CCNE1 ACADM LOC128031832 PRRX2 ACTA2 FARSA TRMT13 SMC6 TMEM185B NPLOC4 SENP6 NSMCE4A BORA METTL1 NDUFS7 SLF2
EXOSC4 VARS1 NDUFB6 ERCC1 LMCD1 PFAS POLA2 TTC28 OXCT2 NUP88
